Organism: Homo sapiens
Source: Enrichr library Old CMAP
Set type: genes differentially expressed after treatment with a drug or compound
Resource: http://www.broadinstitute.org/cmap/

Up-regulated or higher (100):
ACAA2, ACP6, AGRP, AIM2, AKAP8L, AMBRA1, ARPC4, ASCC2, ASMTL, ATP2A2, AVL9, AZGP1, BCL7C, BPNT2, CANT1, CELSR2, CHRNB2, CORO7, CPNE1, CTBS, CTSZ, CUL5, DOK2, DOLK, DPP3,
DUS2, DUSP2, ELAC2, ELMO2, ENTPD1, ETV5, FLII, FZD4, GIMAP5, GLI3, GMPPA, H2BC7, HDAC5, HIF1AN, IFITM3, ITFG2, LILRB1, LMAN2L, LOC100131510, LOC202181, MACIR, MBNL1, MBTPS1, MOB3B, MPI,
MPV17, MPZL1, MSH3, MST1, MYO1C, NAB2, NADK, NDRG2, NIPAL2, NOVA2, NRBP1, NRGN, PCSK7, PDCD2, PDE8A, PHB1, PIEZO1, PLEK2, PPP4R3A, PRKCQ, PRRC1, RAPGEF2, RECQL4, RHBDF1, RIN3,
ROCK2, RPL27A, RPL37A, RTEL1, SEZ6L, SLC39A1, SMPD2, SNX27, SOX4, SPATA20, SSX2IP, TEDC2, TRAIP, TTC23, TTLL4, UBE2L3, UNC93B1, UNKL, UQCRB, USF2, USP20, XPA, ZC2HC1A, ZC3H13, ZMYM1

Down-regulated or lower (100):
- ATP8B1 (ATPase phospholipid transporting 8B1)
- RAPGEF6 (Rap guanine nucleotide exchange factor 6)
- RNF122 (ring finger protein 122)
- ARFGAP1 (ARF GTPase activating protein 1)
- ZCCHC10 (zinc finger CCHC-type containing 10)
- GUSBP3 (GUSB pseudogene 3)
- NIP7 (nucleolar pre-rRNA processing protein NIP7)
- ZNF33B (zinc finger protein 33B)
- TSC22D1 (TSC22 domain family member 1)
- RPL23AP32 (ribosomal protein L23a pseudogene 32)
- GMCL1 (germ cell-less 1, spermatogenesis associated)
- CCNP (cyclin P)
- CHUK (component of inhibitor of nuclear factor kappa B kinase complex)
- FAM3C (FAM3 metabolism regulating signaling molecule C)
- ZNF267 (zinc finger protein 267)
- CYBC1 (cytochrome b-245 chaperone 1)
- ARHGAP10 (Rho GTPase activating protein 10)
- PLCB3 (phospholipase C beta 3)
- OGFRL1 (opioid growth factor receptor like 1)
- TSPYL4 (TSPY like 4)
- CD69 (CD69 molecule)
- FUBP3 (far upstream element binding protein 3)
- CHST2 (carbohydrate sulfotransferase 2)
- CHORDC1 (cysteine and histidine rich domain containing 1)
- WDR70 (WD repeat domain 70)
- KDELR1 (KDEL endoplasmic reticulum protein retention receptor 1)
- TOPORS (TOP1 binding arginine/serine rich protein, E3 ubiquitin ligase)
- HACD3 (3-hydroxyacyl-CoA dehydratase 3)
- WDR82 (WD repeat domain 82)
- MICB (MHC class I polypeptide-related sequence B)
- DNAJC3 (DnaJ heat shock protein family (Hsp40) member C3)
- P2RY6 (pyrimidinergic receptor P2Y6)
- PLOD1 (procollagen-lysine,2-oxoglutarate 5-dioxygenase 1)
- NUCB2 (nucleobindin 2)
- CSGALNACT2 (chondroitin sulfate N-acetylgalactosaminyltransferase 2)
- BAK1 (BCL2 antagonist/killer 1)
- TSPAN32 (tetraspanin 32)
- MARF1 (meiosis regulator and mRNA stability factor 1)
- UBE2NL (ubiquitin conjugating enzyme E2 N like (gene/pseudogene))
- FBXO5 (F-box protein 5)
- MAPK10 (mitogen-activated protein kinase 10)
- SLPI (secretory leukocyte peptidase inhibitor)
- RMND1 (required for meiotic nuclear division 1 homolog)
- TAF1A (TATA-box binding protein associated factor, RNA polymerase I subunit A)
- TRMT13 (tRNA methyltransferase 13)
- DTWD1 (DTW motif tRNA-uridine aminocarboxypropyltransferase 1)
- SCML1 (Scm polycomb group protein like 1)
- DYSF (dysferlin)
- MUTYH (mutY DNA glycosylase)
- PPIP5K2 (diphosphoinositol pentakisphosphate kinase 2)
- SPIN1 (spindlin 1)
- RARS1 (arginyl-tRNA synthetase 1)
- AZI2 (5-azacytidine induced 2)
- SYF2 (SYF2 pre-mRNA splicing factor)
- ATP11B (ATPase phospholipid transporting 11B (putative))
- CEP85 (centrosomal protein 85)
- EIF2AK2 (eukaryotic translation initiation factor 2 alpha kinase 2)
- ARAP3 (ArfGAP with RhoGAP domain, ankyrin repeat and PH domain 3)
- WASHC5 (WASH complex subunit 5)
- IFT46 (intraflagellar transport 46)
- CD151 (CD151 molecule (Raph blood group))
- MBD5 (methyl-CpG binding domain protein 5)
- FAM168B (family with sequence similarity 168 member B)
- EFL1 (elongation factor like GTPase 1)
- NACA4P (NACA family member 4, pseudogene)
- MRPL46 (mitochondrial ribosomal protein L46)
- MAGOHB (mago homolog B, exon junction complex subunit)
- INPP5F (inositol polyphosphate-5-phosphatase F)
- NETO2 (neuropilin and tolloid like 2)
- LOC100288387
- ATXN2 (ataxin 2)
- CLTCL1 (clathrin heavy chain like 1)
- SUZ12P1 (SUZ12 pseudogene 1)
- ANKRA2 (ankyrin repeat family A member 2)
- DNAAF2 (dynein axonemal assembly factor 2)
- KLF10 (KLF transcription factor 10)
- SH2B2 (SH2B adaptor protein 2)
- ZFAND1 (zinc finger AN1-type containing 1)
- CLASP1 (cytoplasmic linker associated protein 1)
- ZNF652 (zinc finger protein 652)
- GOLPH3L (golgi phosphoprotein 3 like)
- ZNF611 (zinc finger protein 611)
- FAM50B (family with sequence similarity 50 member B)
- ACADM (acyl-CoA dehydrogenase medium chain)
- IMPACT (impact RWD domain protein)
- RBM41 (RNA binding motif protein 41)
- IRAK4 (interleukin 1 receptor associated kinase 4)
- H2AC25 (H2A clustered histone 25)
- CASP3 (caspase 3)
- E2F6 (E2F transcription factor 6)
- HIVEP1 (HIVEP zinc finger 1)
- SUSD6 (sushi domain containing 6)
- LGR4 (leucine rich repeat containing G protein-coupled receptor 4)
- TMEM158 (transmembrane protein 158)
- RAD54L (RAD54 like)
- PDCD10 (programmed cell death 10)
- BMI1 (BMI1 proto-oncogene, polycomb ring finger)
- VSIG4 (V-set and immunoglobulin domain containing 4)
- ZFP36 (ZFP36 zinc finger CCCH-type)
- OR1D2 (olfactory receptor family 1 subfamily D member 2)

Set: chlortalidone-1581
